Organism: Homo sapiens
Source: Harmonizome dataset Carcinogenome Chemical Perturbation Carcinogenicity Signatures
Set type: small molecule perturbation
Association: gene-small molecule perturbation associations by differential expression of gene following small molecule perturbation
Measurement: gene expression by L1000 assay

Increased expression (36):
- GPATCH8 (G-patch domain containing 8)
- MAMLD1 (mastermind like domain containing 1)
- HERC6 (HECT and RLD domain containing E3 ubiquitin protein ligase family member 6)
- E2F2 (E2F transcription factor 2)
- PPARG (peroxisome proliferator activated receptor gamma)
- P4HTM (prolyl 4-hydroxylase, transmembrane)
- PPP1R13B (protein phosphatase 1 regulatory subunit 13B)
- SFTPB (surfactant protein B)
- IDE (insulin degrading enzyme)
- MYBL2 (MYB proto-oncogene like 2)
- PRKCH (protein kinase C eta)
- TCEAL4 (transcription elongation factor A like 4)
- NOL3 (nucleolar protein 3)
- TIMM17B (translocase of inner mitochondrial membrane 17B)
- EVL (Enah/Vasp-like)
- XPNPEP1 (X-prolyl aminopeptidase 1)
- MAP7 (microtubule associated protein 7)
- TBP (TATA-box binding protein)
- CD40 (CD40 molecule)
- KIF20A (kinesin family member 20A)
- GSTZ1 (glutathione S-transferase zeta 1)
- CHN1 (chimerin 1)
- TENT5C (terminal nucleotidyltransferase 5C)
- MBNL3 (muscleblind like splicing regulator 3)
- GRWD1 (glutamate rich WD repeat containing 1)
- KIF18B (kinesin family member 18B)
- MS4A3 (membrane spanning 4-domains A3)
- APOA1 (apolipoprotein A1)
- LY75-CD302 (LY75-CD302 readthrough)
- IKBKE (inhibitor of nuclear factor kappa B kinase subunit epsilon)
- JADE2 (jade family PHD finger 2)
- PODNL1 (podocan like 1)
- ICAM1 (intercellular adhesion molecule 1)
- GOLPH3L (golgi phosphoprotein 3 like)
- PWWP3A (PWWP domain containing 3A, DNA repair factor)
- LHX3 (LIM homeobox 3)

Decreased expression (37):
LDHD, DSG2, DNM1L, TSPAN4, ADI1, ABL1, IARS2, ITFG1, CD320, RFC2, COG2, GDF15, TWF2, OXA1L, PKIG, PTPRK, SLC7A5, HIF1A, HLA-DMA, EGF, CCNH, WASHC4, HYOU1, ZNF12, CDK5,
HSPA8, PCNA, PRPF4, PPOX, IDH1, GNB2, ATF5, ABCB7, TYW1, CUX2, MAD1L1, MLF2

Set: CRCGN014_HEPG2_24H:A21
hexachlorobenzene 2.0 um perturbation at 24 h in HEPG2 (Carcinogenome)
